Organism: Homo sapiens
Source: Enrichr library LINCS L1000 Chem Pert
Set type: genes differentially expressed after treatment with a drug or compound
Resource: https://clue.io/

Up-regulated or higher (80):
NR2E3, AGFG2, AOX1, SLC26A1, IL16, PCDH1, BIN3-IT1, FZD5, EIF3A, DSG2, COPZ2, ZNHIT3, FRS2, AKR7A2, DUSP22, ABCC6, PROS1, IQGAP1, ADCYAP1, PKP3, CLCN7, ANGEL2, LAMB4, CYP1A2, CASKIN2,
MPP3, ADH5, RELB, ZNF10, GAPDH, AKR1C2, ANP32E, ENSA, KRT31, CEP68, GART, PNP, DDR2, CLU, TAF1A, CRH, TMT1A, CAPG, HTR5A, NMT1, ZNF783, IQSEC3, PLCB3, C2orf68, NFIB,
ZPBP, PTPRC, CYP2A7P1, TRIM13, NFATC4, RAD50, PVR, CFH, CDC20, LY75, DNMT3L, CACNA1D, TDRD3, IDUA, ANAPC5, OPRM1, ZNHIT2, C2orf72, DST, ALOX5AP, DPM2, MIA2, CLEC4A, NRP2, ZNHIT6,
ENDOU, KBTBD11, EI24, ZNF79, ETV2

Down-regulated or lower (107):
ACOT13, ACTB, ADAM23, ADAM5, ADCY1, ADGRE3, ADI1, AICDA, ALAD, ALOX12, ALOX12B, AMBRA1, AMH, ANKHD1, ANKLE2, ANKRD36BP2, ANXA3, APAF1, APP, ARHGAP35, ARHGDIB, ARIH2, ARL1, ARL6IP4, ARMC8,
ARSB, ASAP3, ASTN1, ATG2B, ATP5MJ, ATP6V1D, ATP9A, BAD, BCL2, BMP1, C19orf53, C1orf35, CASP3, CD47, CD7, CD84, CD86, CDH18, CDK10, CDKL5, CES3, CETN3, CLDN9, CNOT4, COL11A2,
COL4A6, COL5A1, CPN2, DAXX, DBN1, DCAKD, DEGS1, DUSP3, ECEL1, EED, EIF4G1, ELF5, EPO, FERMT2, FGF18, FOLH1, FRAT1, FRAT2, FUBP1, GAS7, GFI1B, GIP, GK, GMIP, GNAS,
GNB3, GNPDA1, GPATCH3, GPX7, GTPBP4, GUCA2B, GUCY1A2, H2AC6, H2AC8, HLA-DMA, HMGCS1, HNRNPC, HTATSF1, JMJD6, LINC01565, LRP10, LSR, MYL9, NUSAP1, POP4, PRUNE1, PSME2, PTPRC, RPN1, SACK1E,
STAT5B, STX4, TFDP1, TGFBR2, TIMM17B, TOR1A, ZC2HC1C

Gene list: CPC016 MCF7 24H-y 134-10.0
